Organism: Homo sapiens
Source: Enrichr library LINCS L1000 Chem Pert
Set type: genes differentially expressed after treatment with a drug or compound
Resource: https://clue.io/

Up-regulated or higher (43):
- SPAG7 (sperm associated antigen 7)
- MAGI1 (membrane associated guanylate kinase, WW and PDZ domain containing 1)
- KLF9 (KLF transcription factor 9)
- GGCX (gamma-glutamyl carboxylase)
- BNC2 (basonuclin zinc finger protein 2)
- BAP1 (BRCA1 associated deubiquitinase 1)
- MTCL1 (microtubule crosslinking factor 1)
- IER3 (immediate early response 3)
- ISL1 (ISL LIM homeobox 1)
- PPP1R14B (protein phosphatase 1 regulatory inhibitor subunit 14B)
- AMOT (angiomotin)
- CNOT6 (CCR4-NOT transcription complex subunit 6)
- CXCR4 (C-X-C motif chemokine receptor 4)
- EAF2 (ELL associated factor 2)
- TGFB2 (transforming growth factor beta 2)
- CAPN1 (calpain 1)
- CHUK (component of inhibitor of nuclear factor kappa B kinase complex)
- ADGRE5 (adhesion G protein-coupled receptor E5)
- ERLIN1 (ER lipid raft associated 1)
- TGFBR2 (transforming growth factor beta receptor 2)
- ANGEL2 (angel homolog 2)
- CD40 (CD40 molecule)
- ATF4 (activating transcription factor 4)
- CWC25 (CWC25 spliceosome associated protein)
- ARFGAP1 (ARF GTPase activating protein 1)
- MYO1F (myosin IF)
- CHKB (choline kinase beta)
- ABHD5 (abhydrolase domain containing 5, lysophosphatidic acid acyltransferase)
- GNL3L (G protein nucleolar 3 like)
- ODAD2 (outer dynein arm docking complex subunit 2)
- NR4A2 (nuclear receptor subfamily 4 group A member 2)
- AURKA (aurora kinase A)
- EPHX2 (epoxide hydrolase 2)
- CTRB2 (chymotrypsinogen B2)
- IL6ST (interleukin 6 cytokine family signal transducer)
- PTMA (prothymosin alpha)
- REEP4 (receptor accessory protein 4)
- ASCC3 (activating signal cointegrator 1 complex subunit 3)
- KAZN (kazrin, periplakin interacting protein)
- TCF20 (transcription factor 20)
- GRM1 (glutamate metabotropic receptor 1)
- DECR2 (2,4-dienoyl-CoA reductase 2)
- CAST (calpastatin)

Down-regulated or lower (86):
SIGLEC8 MARS1 ZNHIT6 DDX17 HDAC6 DYRK2 ANXA11 AMPH KHSRP MAB21L2 ARIH1 PTMA LOC644450 ZNF787 SLC14A2 ALOX5AP NABP1 CCNB1 C6orf62 CREM KAZALD1 KLK13 APOOL GDPD5 ASB6
CA4 ALPG ADRA2B LSM14A ATXN7L1 ANO10 CEP290 PRLH IGHM APBA1 HNRNPL ATP2B2 BSPRY CDK10 CDC42EP2 ZNF783 RAB11FIP2 GATA2 LRTM1 BMP3 AP1S2 OPLAH CRBN SPEN ZNHIT3
ZNHIT2 DPYSL3 XPNPEP1 YJU2 IFNA2 JPT2 ZNF821 SPICE1 NRTN SESN1 PRELP CREB1 NPC1 BCLAF1 C1orf35 GRM2 MAU2 WASHC3 PIK3R3 ARID1A AOAH HUS1 BUB1 EHD3 PIK3C3
ZNF79 ATG12 LIMCH1 ATF6 NRF1 ABLIM1 GFRA2 INO80B ZMIZ1 EPAS1 DEPDC5

Gene list: CPC006 WSUDLCL2 6H-BRD-K53414658-10.0
